Organism: Homo sapiens
Source: Harmonizome dataset GEO Signatures of Differentially Expressed Genes for Viral Infections
Set type: virus perturbation
Association: gene-virus associations by differential expression of gene following viral infection
Measurement: gene expression by microarray

Increased expression (300):
H2AC25, SLFN5, HCG18, ZNF195, ZNF274, DYNLT2, H3C15, SPRED1, ZNF207, H2BC15, SSU72, MLKL, SCO2, LORICRIN, ZNF410, APRG1, CD47, C6orf62, S100Z, GLRX, SLC25A28, RBM22, APOL3, ZC3H12C, CTTN,
HDX, RSAD2, CD68, SLC25A52, PAOX, H4C8, CFLAR, FUT6, PIP5K1A, STAT5B, ABRACL, MNT, IRF2BPL, LOC100505650, MYCNOS, PLPPR2, TRMT61A, AAK1, SLC11A2, MICA, IFIH1, TRIM14, SECTM1, SLFN12, CASP1,
ZNF562, ZRSR2, CEACAM19, NLRC5, AGAP3, SFSWAP, CXorf38, DUSP12, CLIC1, ASB7, MAPK1IP1L, MINDY1, ARIH2, AKIRIN1, TRIM21, NBPF9, DNAJC9, H3C7, S100P, H2BC5, CNPY2, UBE2Z, GTPBP1, XRN1, POGLUT1,
HES1, PMP2, PHF21A, PSPC1, OASL, KDM6A, MAU2, RAB3IP, RAB12, ZRANB1, ZNF430, WASHC4, NMT1, RFFL, SSTR2, H3C3, BATF2, ANKRD33B, ZC3HAV1, MOV10, TRIM25, SQOR, DNAJC24, NME2P1, PMS2P3,
CASP5, MAPK11, ZBTB10, VMP1, MYD88, PLAGL2, NEURL4, CXCL11, RIGI, MIER1, NBPF3, CNGB1, DCUN1D2, PATL1, BIRC3, FUOM, MX2, BTN2A2, LOXL3, STX16, GLRX2, ATOSB, ZNF764, PURB, GAB2,
RAB43, CTRL, MON1B, H3-3B, NEFM, MIER2, SCAMP4, GLYCTK, WASHC2C, H2AC14, COL27A1, ZNF600, LOC729737, PSMA6, NUPR1, DDX52, GJA9, OFD1, NME1, MICB, H2AC17, ISG15, NAPA, ZNF700, ABAT,
PNPLA7, SLC25A51P1, MPHOSPH6, TLK2, OTUD3, SPDYE3, SAMD9, LOC648987, RASL12, EHD4, DTX3L, GOLGA8F, PIM3, TMEM92, CSRNP1, REL, H4C11, TENT5A, CHRNA1, TOR1B, DNAJB1, TTC17, IRF7, H2AC21, ANKRD18A,
IFITM3, TMEM268, PLA2G4F, LINC00612, MORC3, H4C6, MIP, CASP10, GBP4, HMX1, DDX60L, QKI, OAS3, CBR3-AS1, FZD9, RAB27A, PDP1, GPR180, OAS1, CTSC, UBE2G2, MAST4, LPIN2, PRR5, NAMPT,
B2M, PARP8, NBPF15, RELB, RNF213, ARHGAP33, ISG20, BLNK, DMTF1, ZNF547, RNF139, ERICH1, PARP14, PPP1R15B, TMEM62, UCHL3, PSMD11, TSC1, B4GALT2, HIRA, ZNF165, CYLD, PSMA2, NFKBIZ, RNF122,
ZMYND15, COPE, ZNF592, EIF2AK2, SLC15A3, H2BC6, GSTO1, H2AC20, TNFSF13B, LUC7L, WWC2, HOTTIP, PDCD5, GP6, HIC2, BLZF1, TAP1, ZBTB47, NKX3-1, HCN2, PTPRR, TNFSF10, USP41P, RNF114, PSME2,
SRSF6, MARVELD3, CHD1, STARD5, CEP95, SAP30BP, B4GALT1, HERC5, MRPL17, H3-5, TRABD, TRAF1, FAM133CP, H4C15, PPM1J, H1-4, DEFB4A, ZBTB38, PROSER1, DUSP16, LOC440434, LOC100507217, RICTOR, PSEN1, ITIH4,
TLCD1, DPH3, ADAM8, TMEM87B, WDFY4, KLC3, ZNF433, PHACTR4, LLPH, OAS2, CYP1B1, SSX2, IFIT3, SLC25A22, ZMYM2, LOC93622, ETV7, CHFR, H2BC3, SHFL, GRK3, PADI1, WSB1, ZFYVE26, ZCCHC2

Decreased expression (300):
RASA4 AKR7A3 DDB1 RCN2 UBE2L3 DAD1 CMTM4 UBL5 TLE5 TMCC2 EEF1AKMT1 SHROOM2 GSTT1 POLR2B CCDC14 C8orf33 THAP9 KLHL27 PARP2 BRAP GEMIN8 TRMT61B STOX2 USP30 SRP14
ZDHHC16 SEPHS1 ZMPSTE24 DCP1B PCNP CCNI TMEM42 APLP2 ZNF609 ATF6 SLC49A4 GNPAT TRIM37 RFWD3 ATR AHSA1 MAP2K5 LYRM1 KLHL12 CDK5RAP2 COPS8 FUT8 UBE2E3 GPR137B BIRC2
SMARCB1 MBTPS1 ACYP2 NUDT5 GLG1 VWA5A SERF1B NR2C1 BUD23 HIGD2A PFN2 TADA3 SLC16A2 MEA1 SAMM50 IAH1 ATP6V1D EXOC4 UBE2D4 GOT2 BCL2L12 CKAP5 MRPL53 TMED10 HENMT1
RNF14 DDX42 BDH2 SWSAP1 TMEM218 XPNPEP3 H3-3A RAB14 CNN3 MACROH2A1 UQCC6 SOCS4 BUD31 CNPY3 ZNF664 KIAA0586 B3GLCT VPS41 WWOX HADH THADA UBE3B NECTIN3 RHPN1-AS1 BRD3
GAR1 PAFAH1B2 PARS2 ANAPC5 ALKBH5 EIF4H RPP40 RPL10L MRE11 RALGAPB CCT7 EIF2D OSBPL1A NBAS THYN1 GPAM CYB5D2 MICOS13 HPF1 SEL1L COPS6 BNIP3L FKBP7 WBP11 PMM1
AMACR MGST3 SHLD1 HCCS MARCHF6 PRKAA1 C2orf68 BMPR1A LOC389831 BTD MACROH2A2 SCRN2 TRIM2 UBAC2-AS1 REEP6 DDHD2 AKR7A2P1 TNKS SENP7 TIPRL HAUS1 KRT10 VPS45 EIF3D MAF1
MCM9 PPP1R7 MRPL39 TMEM248 ACP1 ZNF229 MRPL48 ERGIC3 GABARAP LOC100132167 BAD EIPR1 ZSWIM7 PIGT EPHA4 PRPS1 BAZ1B SIX4 AKR7L UBE2Q1 SLC39A10 VARS2 NRF1 PDRG1 CLN8
CCDC127 DGCR6 COMMD7 GOLGB1 GOLGA2 ZNRF1 WARS2 C1orf198 BIN3 PTPMT1 ANKHD1-EIF4EBP3 PDE4DIP ZNF18 ATP6V0E1 MRFAP1 SDHAF4 GOLGA7 DCTN4 TMEM203 ABHD15 ZNF471 POLR2J3 ASB13 SPHAR CCDC32
ANKRD13C-DT ATP6V1E2 BBS2 YTHDF2 MYO6 THOC5 TMEM53 COMMD8 CUL1 DNTTIP2 DNAJC18 UTP25 GDI2 SCD5 RTRAF ZNF572 HTATSF1 MTX2 ARL6IP5 TP73 DOLK POLR1C DEXI XPR1 MSH2
ICAM4 PYCR2 FAM149B1 DENND1A PEX11B PFDN5 OAZ2 SMARCAD1 CROCC RNF216 LANCL2 SELENOP DDX6 CHMP2A SAP30L OGFOD2 SNRNP25 CSTF2T SELENOF TMEM94 ATRX ARL6IP6 KLHL24 TSPAN33 PCYOX1L
GTPBP6 TMEM209 MGMT BLOC1S5 ORC5 MGC34796 CIAO2B PRR15L KATNA1 SMAD2 CYP20A1 RNF135 UBE2D2 ARIH2OS USP27X MECP2 EXOSC1 BECN1 DOCK1 SHQ1 CUL5 PPP2CB PPP2R5E DCAF17 ACTR3C
JKAMP TBPL1 SLC26A2 PITPNA KLC4 PUM1 ZNF33A SMS DDX23 GNL1 TOB1-AS1 AGAP2 SLC25A17 IARS2 ERLIN2 POLR3F PIGX TMEM134 LHPP UTRN ERCC4 PAIP2 TOMM7 MAEA ZFAND4

Gene set: SARS-dORF6_96Hour_23935999_GSE47962
Study: GSE47962
Link: http://www.ncbi.nlm.nih.gov/geo/query/acc.cgi?acc=GSE47962
